CPC013 HEPG2 6H-BRD-K58547240-10.0
Homo sapiens, Enrichr library LINCS L1000 Chem Pert

Set type: genes differentially expressed after treatment with a drug or compound
Resource: https://clue.io/

Up-regulated or higher (50):
ADH5, GABRA6, ACTN4, CBLL1, STXBP2, GABBR2, CXCL5, TIMELESS, TM9SF3, ATP6V1E1, GRID2, ARHGAP35, GCAT, HAX1, GYG2, DOCK9, COCH, CYP2R1, XK, ERAP1, CROCC, HTR3A, NAXD, ATP11B, RPIA,
EHMT1, ANK2, MARS1, ADCY2, CDHR1, BRD3OS, GM2A, ARID4B, CPA4, ASRGL1, ARID4A, AKR1C1, APEH, CPNE6, FKBP15, TICAM1, RBM15B, GBA3, GREM2, C1GALT1, PYGL, GPRASP3, HDC, EPN2, ERLIN1

Down-regulated or lower (41):
- CLU (clusterin)
- SCCPDH (saccharopine dehydrogenase (putative))
- ALMS1 (ALMS1 centrosome and basal body associated protein)
- ZNF862 (zinc finger protein 862)
- OR10J1 (olfactory receptor family 10 subfamily J member 1)
- SH3BP5 (SH3 domain binding protein 5)
- ZNF821 (zinc finger protein 821)
- C19orf53 (chromosome 19 open reading frame 53)
- EIF5B (eukaryotic translation initiation factor 5B)
- DNAH6 (dynein axonemal heavy chain 6)
- CEND1 (cell cycle exit and neuronal differentiation 1)
- PSMD10 (proteasome 26S subunit, non-ATPase 10)
- P2RY14 (purinergic receptor P2Y14)
- TIMM9 (translocase of inner mitochondrial membrane 9)
- ARFGAP1 (ARF GTPase activating protein 1)
- DAXX (death domain associated protein)
- RBCK1 (RANBP2-type and C3HC4-type zinc finger containing 1)
- COL4A3 (collagen type IV alpha 3 chain)
- ESRRA (estrogen related receptor alpha)
- EPS8L2 (EPS8 signaling adaptor L2)
- ADRB3 (adrenoceptor beta 3)
- CTNND1 (catenin delta 1)
- ANKRA2 (ankyrin repeat family A member 2)
- PAK6 (p21 (RAC1) activated kinase 6)
- IFRD2 (interferon related developmental regulator 2)
- POLG2 (DNA polymerase gamma 2, accessory subunit)
- SLC29A1 (solute carrier family 29 member 1 (Augustine blood group))
- GMDS (GDP-mannose 4,6-dehydratase)
- IARS2 (isoleucyl-tRNA synthetase 2, mitochondrial)
- ZWILCH (zwilch kinetochore protein)
- ASB8 (ankyrin repeat and SOCS box containing 8)
- ITGA8 (integrin subunit alpha 8)
- SPDL1 (spindle apparatus coiled-coil protein 1)
- CBR1 (carbonyl reductase 1)
- CR2 (complement C3d receptor 2)
- PSMB1 (proteasome 20S subunit beta 1)
- IDUA (alpha-L-iduronidase)
- HUWE1 (HECT, UBA and WWE domain containing E3 ubiquitin protein ligase 1)
- RNASEH2A (ribonuclease H2 subunit A)
- ZNF83 (zinc finger protein 83)
- LARP1 (La ribonucleoprotein 1, translational regulator)
